CPC006 SKMEL28 6H-akt inhibitor iv-10.0
Homo sapiens, Enrichr library LINCS L1000 Chem Pert

Set type: genes differentially expressed after treatment with a drug or compound
Resource: https://clue.io/

Up-regulated or higher (99):
ARHGAP22, WASHC3, INHBE, FBXO9, ARSD, B9D2, CASKIN2, TBC1D1, DTNA, EPS8, DLGAP2, C6orf62, AAGAB, ALG12, MT1G, KIAA0894, TNFRSF25, ETS1, KCNA2, NBR1, PIP4K2A, COPZ1, KLHL20, HSPH1, AP3S2,
KCNQ1, ATP2C2, SEC63, ABR, RETSAT, BMAL1, NRG1, TANK, MTMR7, AKAP13, LOC145678, CAB39, KIF18B, LMX1B, TRPM3, ADA, UBAP2L, ELAVL2, PMP22, IGHM, ITGB4, KIF22, SOX4, COCH, SERPINE1,
MAP2K2, TM4SF1, KIAA0485, MLEC, TANC2, CD24, LHCGR, KCNJ3, HAVCR1, CALHM2, LHPP, PATJ, ANK2, MEIS3P1, ZNF451, CALY, MAGI1, ARHGAP19, ATP6V0A1, LIMCH1, NPBWR2, CEP57, HUNK, OR1D2, ARL4A,
PRR14L, IL27RA, ALG8, XK, TG, MELK, STXBP1, NTRK2, BHLHE40, UTP14A, HUS1, CHD5, ATP2A3, ENC1, ASAH1, GINS3, HSPG2, NCR3, GPC4, SYTL2, POU3F2, ASB4, FLJ42627, AFF1

Down-regulated or lower (55):
RAB27A CLCN4 MTNAP1 CD55 CD58 CSGALNACT2 SMC3 GSTZ1 SUV39H1 CYP20A1 GDI2 CACNB1 CYP3A43 CASP1 DHRS2 CLCA2 ERLIN1 TLE1 CD53 CA12 SOX11 HCG4 FAHD2A GYG2 ATP2C1
RALGDS ACKR4 CYP1A1 PREPL FBXL6 INPP1 HADHB CORO2B DENND3 EFCAB14 CD6 SGCB NALF2 PIK3R4 HAGH BBIP1 DDX3Y ATXN7L1 ARHGAP28 CYP2A7 INPP4B CACNA1I GGTLC2 AP1S1 ATP9A
CIB2 ATP4A FOS BRCA2 CORT
